Silenced gene: SOWAHB
Species: Homo sapiens
Database: CM4AI KOLF21J CRISPRi Gene Perturbation Atlas, Harmonizome

Up-regulated genes (298):
AADACL3, ABCC6, ABCG1, ACSL6, ACTN1, ADAM15, ADAMTS18, ADAMTS5, AKAP3, AKR7A3, ALOX15B, AMDHD1, AMH, ANAPC2, ANKFY1, ANXA8, ARHGAP15, ARHGAP4, ARHGDIG, ASDURF, ATP2B3, ATP2B4, ATXN7L2, AURKA, AWAT2,
B3GNT2, B3GNT9, BLTP3A, BMP2, C1orf141, C1orf87, C1QTNF1, C20orf204, C5AR1, CA1, CACNA2D4, CAGE1, CASQ1, CASS4, CCDC33, CCN6, CCNI2, CD70, CFAP418, CFAP57, CFAP97D2, CHCHD1, CHFR, CHRM1, CHRNA10,
CHRNB2, CLDN16, CLINT1, CLNK, CNOT11, COL17A1, COL20A1, COLEC10, COPB1, COX7B2, CST7, CTNNAL1, CXCL16, CYP2A13, CYSLTR1, CYTH4, DCPS, DGKQ, DHX38, DLG3, DNAAF19, DNAH12, DNHD1, DNMT1, DPPA3,
DPPA4, DUSP9, ECE2, EDN3, EIPR1, ELF4, EOLA1, EXTL1, EZHIP, F5, FAIM2, FAM135B, FAM186A, FBLN7, FER1L6, FGF18, FIMP1, FMOD, FNDC1, FNDC7, FPR1, FUT8, GABRA1, GABRD, GBP2,
GDF15, GDPD4, GFI1, GH1, GLIPR1L2, GML, GPAT2, GPD1, GPR26, GPR37L1, GPRC5D, HCK, HHLA2, HMX2, HPCAL4, ICAM5, IL11, IL22RA1, IL25, IL27, IL32, IRAG2, IRGM, IZUMO3, KCNJ12,
KCNQ3, KCTD19, KREMEN2, KRT86, KY, LBP, LGR6, LMNTD2, LMO1, LMO2, LOC107986837, LOC122539214, LPO, LTB4R2, LY6K, LY9, LYG1, LYPD5, MAGEA4, MAGI3, MAP2K2, MAPK7, MARVELD3, MAST3, MFNG,
MGAM, MKNK2, MNX1, MOK, MORC1, MORN3, MRPS26, MS4A14, MTFR2, MUC5B, MYL11, NDUFS3, NECTIN4, NGF, NNAT, NPHP4, NPIPA6, NPPA, NRN1, NTSR1, OLFM3, OMD, OPRD1, OPTC, OR2AT4,
OR52A5, OR6A2, P2RX2, P2RY2, P4HA2, PABPC1L2B, PCDHA11, PCDHGA9, PCDHGB7, PDE6A, PDE7B, PELP1, PF4, PFN4, PGBD1, PIGH, PIH1D2, PILRA, PLA2G10, PLCD4, PLCL1, PLEK2, PLGLB1, POU4F2, PP2D1,
PRDM11, PRDX3, PRKAR1A, PROKR2, PSORS1C2, PTGER2, PTGES3L, PTGS2, PTH2R, PTPN20, PWWP3B, RANBP3L, RHOXF2, RNF220, RNF24, ROM1, RPA1, RRAD, RSPO3, RTL10, RTN4R, RUNX3, RXRA, S1PR1, SBK2,
SEZ6, SHC4, SHTN1, SIX2, SIX3, SLC16A11, SLC18A2, SLC26A7, SLC28A1, SLC29A4, SLC2A2, SLC45A2, SLC46A3, SLC8A3, SMIM17, SMTNL1, SMURF1, SPAG7, SPATA1, SPEF1, SPINK6, SPMIP10, SRSF2, STAT1, STEAP3,
STS, SULT2B1, SULT6B1, SYF2, TBPL2, TBX10, TBX15, TBX22, TBXA2R, TDP1, TDRD6, TEX12, THRSP, TIA1, TICAM1, TIMM23, TLE6, TMEM132C, TMEM255A, TMEM278, TMEM31, TMEM92, TMPRSS4, TNIP3, TRAF5,
TRIM73, TSNAX, TWIST1, TYRP1, U2AF1, UBE2L6, UGT1A10, UPK1B, UTS2B, VSTM2L, VWA7, WDR43, WFDC10A, WFDC8, ZC3H11A, ZFP92, ZMYND15, ZNF366, ZNF660, ZNF710, ZNF85, ZNF892, ZP3
